CPC011 VCAP 24H-clobenpropit dihydrobromide-10.0
Homo sapiens, Enrichr library LINCS L1000 Chem Pert

Set type: genes differentially expressed after treatment with a drug or compound
Resource: https://clue.io/

Up-regulated or higher (93):
- AAGAB (alpha and gamma adaptin binding protein)
- ABCE1 (ATP binding cassette subfamily E member 1)
- ACTL8 (actin like 8)
- AIMP2 (aminoacyl tRNA synthetase complex interacting multifunctional protein 2)
- ALG12 (ALG12 alpha-1,6-mannosyltransferase)
- ANGPT2 (angiopoietin 2)
- ANKRD2 (ankyrin repeat domain 2)
- ANKRD27 (ankyrin repeat domain 27)
- APAF1 (apoptotic peptidase activating factor 1)
- ARHGAP25 (Rho GTPase activating protein 25)
- ARHGDIA (Rho GDP dissociation inhibitor alpha)
- ARHGDIB (Rho GDP dissociation inhibitor beta)
- ARID3B (AT-rich interaction domain 3B)
- ARMC8 (armadillo repeat containing 8)
- ASB1 (ankyrin repeat and SOCS box containing 1)
- ATP2A3 (ATPase sarcoplasmic/endoplasmic reticulum Ca2+ transporting 3)
- ATP5MJ (ATP synthase membrane subunit j)
- ATP6V0E1 (ATPase H+ transporting V0 subunit e1)
- BFSP2 (beaded filament structural protein 2)
- BTN3A1 (butyrophilin subfamily 3 member A1)
- CACNA1I (calcium voltage-gated channel subunit alpha1 I)
- CD4 (CD4 molecule)
- CD47 (CD47 molecule)
- CD84 (CD84 molecule)
- CD86 (CD86 molecule)
- CDH18 (cadherin 18)
- CDKL5 (cyclin dependent kinase like 5)
- CDV3 (CDV3 homolog)
- CENPA (centromere protein A)
- CEP104 (centrosomal protein 104)
- CHIC2 (cysteine rich hydrophobic domain 2)
- CIC (capicua transcriptional repressor)
- CLDN9 (claudin 9)
- CLEC4M (C-type lectin domain family 4 member M)
- COL4A6 (collagen type IV alpha 6 chain)
- COL5A1 (collagen type V alpha 1 chain)
- CREB1 (cAMP responsive element binding protein 1)
- CYP2D6 (cytochrome P450 family 2 subfamily D member 6 (gene/pseudogene))
- DAXX (death domain associated protein)
- DEGS1 (delta 4-desaturase, sphingolipid 1)
- EGFR (epidermal growth factor receptor)
- EIF4G1 (eukaryotic translation initiation factor 4 gamma 1)
- ELMO1 (engulfment and cell motility 1)
- EPOR (erythropoietin receptor)
- ERAP1 (endoplasmic reticulum aminopeptidase 1)
- ERVMER34-1 (endogenous retrovirus group MER34 member 1, envelope)
- FAM50A (family with sequence similarity 50 member A)
- FASN (fatty acid synthase)
- FBXW4P1 (F-box and WD repeat domain containing 4 pseudogene 1)
- FERMT2 (FERM domain containing kindlin 2)
- FGF18 (fibroblast growth factor 18)
- FRAT2 (FRAT regulator of Wnt signaling pathway 2)
- FUBP1 (far upstream element binding protein 1)
- GABBR1 (gamma-aminobutyric acid type B receptor subunit 1)
- GNA11 (G protein subunit alpha 11)
- GPATCH3 (G-patch domain containing 3)
- GPLD1 (glycosylphosphatidylinositol specific phospholipase D1)
- GPR25 (G protein-coupled receptor 25)
- GRK3 (G protein-coupled receptor kinase 3)
- GSTA1 (glutathione S-transferase alpha 1)
- GTF2A1 (general transcription factor IIA subunit 1)
- GUCA2B (guanylate cyclase activator 2B)
- GYS1 (glycogen synthase 1)
- H2AC8 (H2A clustered histone 8)
- H2BC4 (H2B clustered histone 4)
- HESX1 (HESX homeobox 1)
- HNF4G (hepatocyte nuclear factor 4 gamma)
- HNRNPH2 (heterogeneous nuclear ribonucleoprotein H2)
- HROB (homologous recombination factor with OB-fold)
- IFNA2 (interferon alpha 2)
- IKZF1 (IKAROS family zinc finger 1)
- IL16 (interleukin 16)
- IPO9 (importin 9)
- ITGB5 (integrin subunit beta 5)
- JPT2 (Jupiter microtubule associated homolog 2)
- MAT2A (methionine adenosyltransferase 2A)
- NARS1 (asparaginyl-tRNA synthetase 1)
- ODAD2 (outer dynein arm docking complex subunit 2)
- OXCT1 (3-oxoacid CoA-transferase 1)
- PAN2 (poly(A) specific ribonuclease subunit PAN2)
- PIK3R3 (phosphoinositide-3-kinase regulatory subunit 3)
- PPP1R14B (protein phosphatase 1 regulatory inhibitor subunit 14B)
- PPP2R5D (protein phosphatase 2 regulatory subunit B'delta)
- PSME2 (proteasome activator subunit 2)
- RPN1 (ribophorin I)
- SBSPON (somatomedin B and thrombospondin type 1 domain containing)
- STAT5B (signal transducer and activator of transcription 5B)
- TFDP1 (transcription factor Dp-1)
- THAP11 (THAP domain containing 11)
- TIMM17B (translocase of inner mitochondrial membrane 17B)
- WASF3 (WASP family member 3)
- XK (X-linked Kx blood group antigen, Kell and VPS13A binding protein)
- ZC2HC1C (zinc finger C2HC-type containing 1C)

Down-regulated or lower (35):
- EXTL3 (exostosin like glycosyltransferase 3)
- NRF1 (nuclear respiratory factor 1)
- PPFIBP2 (PPFIB scaffold protein 2)
- ZWINT (ZW10 interacting kinetochore protein)
- KLHL22 (kelch like family member 22)
- WDR83OS (WD repeat domain 83 opposite strand)
- BMP3 (bone morphogenetic protein 3)
- TMEM230 (transmembrane protein 230)
- NR4A3 (nuclear receptor subfamily 4 group A member 3)
- FLAD1 (flavin adenine dinucleotide synthetase 1)
- PPIA (peptidylprolyl isomerase A)
- SMNDC1 (survival motor neuron domain containing 1)
- CDC14B (cell division cycle 14B)
- DDB2 (damage specific DNA binding protein 2)
- ARL2BP (ARF like GTPase 2 binding protein)
- HNRNPL (heterogeneous nuclear ribonucleoprotein L)
- SYNRG (synergin gamma)
- REEP5 (receptor accessory protein 5)
- ADAMTS8 (ADAM metallopeptidase with thrombospondin type 1 motif 8)
- POU4F2 (POU class 4 homeobox 2)
- CD3E (CD3 epsilon subunit of T-cell receptor complex)
- ALDH3A2 (aldehyde dehydrogenase 3 family member A2)
- C6orf62 (chromosome 6 open reading frame 62)
- TCF12 (transcription factor 12)
- ENPP1 (ectonucleotide pyrophosphatase/phosphodiesterase 1)
- ALOX5AP (arachidonate 5-lipoxygenase activating protein)
- HDGFL3 (HDGF like 3)
- NPAS2 (neuronal PAS domain protein 2)
- CSGALNACT2 (chondroitin sulfate N-acetylgalactosaminyltransferase 2)
- BMAL1 (basic helix-loop-helix ARNT like 1)
- ITGB8 (integrin subunit beta 8)
- BCAT2 (branched chain amino acid transaminase 2)
- DCAF6 (DDB1 and CUL4 associated factor 6)
- ZNF83 (zinc finger protein 83)
- FAM120A (family with sequence similarity 120 member A)
